wortmannin-2703
Homo sapiens, Harmonizome dataset CMAP Signatures of Differentially Expressed Genes for Small Molecules

Set type: small molecule perturbation
Association: gene-small molecule associations by differential expression of gene following small molecule perturbation
Measurement: gene expression by microarray

Increased expression (100):
UGT2B17, NMUR1, MDM2, GPR37L1, TUBB2A, CCDC102B, TLX3, SLC66A1, MUC2, CEP295, IL3RA, KIF24, ENTPD3, KYNU, IGL, ADAM20, FLVCR2, CLDN1, HCRTR2, SLCO1C1, TTN, BTF3P11, EFNB2, AXL, ENPP2,
CD84, CIB2, MEP1B, HOXB1, SEC14L4, RASSF8, GPR45, CCL4, PDX1, PLCE1, VSX1, OR10H1, TRPS1, TNFAIP1, NDUFA2, NOP16, PRO2964, TAPT1, ADGRB1, FLOT1, TM4SF1, LPP, TP53I11, DPP4, KLK7,
FUT6, GLRA2, HEG1, SERPINB13, RPGRIP1L, MTARC2, DDR1, BHMT2, NME8, AIM2, MNMIP1, GABARAPL1, IRS4, SULF1, IL24, PAX8, KCTD20, MAN1A1, HROB, NMBR, CACNB3, BTBD8, SQSTM1, OCM2, EGR4,
SUGCT, NUDT18, RPL23AP32, KMT2A, SEMG2, BLZF1, NCOR2, MUC6, FUT7, EVI5, TECTA, XCL1, NFKB2, MYL10, AMACR, VCX2, PITPNM1, SNAP25, HTR4, PHLDA1, RARRES2, RASAL2, PACRG, IGFALS, APOE

Decreased expression (99):
ABCC6, ADGRE3, AGO3, AGPAT4, ALDH2, APOL6, ARRB1, AZU1, BANK1, BTF3P12, CBR1, CCL2, CDK3, CEP97, CFP, CHAC1, CLCN2, CNN1, CNNM1, CNR2, CTH, DDIT3, DNM3, DOC2A, FAM184A,
FBXW4P1, FKBP14, FMOD, FOSB, FRMPD1, GATA4, GATA6, GSTM3, H2AC14, HNRNPA3P1, HOXC8, HSD3B2, IDI2-AS1, ITGA10, KIAA0753, KLHL28, KRT81, LHPP, LOXL3, MAPK13, MMP9, MTARC1, MUL1, NNAT, OR2F1,
PARP16, PCK2, PDLIM2, PIK3R5, PIR, PLA2G12A, PLA2G1B, PLA2G7, PPM1E, PRDM12, PROCR, PRR7, PSAT1, RBM47, RNASEL, RPS6KA2, SENP7, SERINC5, SGPP1, SGTA, SH2D4A, SIRAL2, SLC12A9, SLC16A4, SLC25A10,
SLC3A2, SLC7A11, SLC7A5, SLCO2A1, SOX12, SPATA2L, SYNPO2L, TAGLN, TBC1D17, TESC, TIMM17B, TMEM53, TNFRSF12A, TNFRSF8, TRAF2, TRIB3, TSPYL2, UPB1, VLDLR, XYLT2, YIPF1, ZFYVE16, ZNF749, ZNF76
